# BRD-K82732294_-666_HEPG2_6.0_h_10.0_um

Organism: Homo sapiens
Source: Harmonizome dataset LINCS L1000 CMAP Signatures of Differentially Expressed Genes for Small Molecules
Set type: small molecule perturbation
Association: gene-small molecule associations by differential expression of gene following small molecule perturbation
Measurement: gene expression by L1000 assay

Increased expression (95):
- 1060P11.3
- ADM (adrenomedullin)
- AKR1C1 (aldo-keto reductase family 1 member C1)
- AKR1C2 (aldo-keto reductase family 1 member C2)
- AKR1C3 (aldo-keto reductase family 1 member C3)
- ASNS (asparagine synthetase (glutamine-hydrolyzing))
- ATF3 (activating transcription factor 3)
- BAG3 (BAG cochaperone 3)
- BTG1 (BTG anti-proliferation factor 1)
- C6orf62 (chromosome 6 open reading frame 62)
- CALML3 (calmodulin like 3)
- CAPN2 (calpain 2)
- CDKN2A (cyclin dependent kinase inhibitor 2A)
- CHIC2 (cysteine rich hydrophobic domain 2)
- CRYAB (crystallin alpha B)
- DDIT3 (DNA damage inducible transcript 3)
- DDIT4 (DNA damage inducible transcript 4)
- DNAJB1 (DnaJ heat shock protein family (Hsp40) member B1)
- DNAJB2 (DnaJ heat shock protein family (Hsp40) member B2)
- DNAJB4 (DnaJ heat shock protein family (Hsp40) member B4)
- DSG3 (desmoglein 3)
- DSP (desmoplakin)
- DUSP1 (dual specificity phosphatase 1)
- DUSP2 (dual specificity phosphatase 2)
- DUSP22 (dual specificity phosphatase 22)
- EGR1 (early growth response 1)
- EGR2 (early growth response 2)
- EGR3 (early growth response 3)
- FBP1 (fructose-bisphosphatase 1)
- FOSL1 (FOS like 1, AP-1 transcription factor subunit)
- FOXD1 (forkhead box D1)
- FTH1 (ferritin heavy chain 1)
- GATA6 (GATA binding protein 6)
- GCLM (glutamate-cysteine ligase modifier subunit)
- GEM (GTP binding protein overexpressed in skeletal muscle)
- HBEGF (heparin binding EGF like growth factor)
- HMOX1 (heme oxygenase 1)
- HSPA1A (heat shock protein family A (Hsp70) member 1A)
- HSPA6 (heat shock protein family A (Hsp70) member 6)
- HTATIP2 (HIV-1 Tat interactive protein 2)
- IFIT3 (interferon induced protein with tetratricopeptide repeats 3)
- IGF1R (insulin like growth factor 1 receptor)
- IL1R2 (interleukin 1 receptor type 2)
- IL6 (interleukin 6)
- IL7R (interleukin 7 receptor)
- ISG20 (interferon stimulated exonuclease gene 20)
- JUN (Jun proto-oncogene, AP-1 transcription factor subunit)
- JUNB (JunB proto-oncogene, AP-1 transcription factor subunit)
- KLF2 (KLF transcription factor 2)
- KLF4 (KLF transcription factor 4)
- KRT14 (keratin 14)
- KRT16 (keratin 16)
- KRT6A (keratin 6A)
- KRT6B (keratin 6B)
- KYNU (kynureninase)
- LY96 (lymphocyte antigen 96)
- MAFF (MAF bZIP transcription factor F)
- MBNL2 (muscleblind like splicing regulator 2)
- MCL1 (MCL1 apoptosis regulator, BCL2 family member)
- ME1 (malic enzyme 1)
- MTSS1 (MTSS I-BAR domain containing 1)
- MX2 (MX dynamin like GTPase 2)
- NDRG1 (N-myc downstream regulated 1)
- NPC1 (NPC intracellular cholesterol transporter 1)
- NQO1 (NAD(P)H quinone dehydrogenase 1)
- NR4A1 (nuclear receptor subfamily 4 group A member 1)
- NUPR1 (nuclear protein 1, transcriptional regulator)
- P4HA2 (prolyl 4-hydroxylase subunit alpha 2)
- PHLDA1 (pleckstrin homology like domain family A member 1)
- PKP1 (plakophilin 1)
- PPP1R15A (protein phosphatase 1 regulatory subunit 15A)
- RCAN1 (regulator of calcineurin 1)
- REEP5 (receptor accessory protein 5)
- RHOB (ras homolog family member B)
- RIOK3 (RIO kinase 3)
- SAMD9 (sterile alpha motif domain containing 9)
- SERPINB3 (serpin family B member 3)
- SERPINB4 (serpin family B member 4)
- SERPINE1 (serpin family E member 1)
- SERTAD2 (SERTA domain containing 2)
- SFN (stratifin)
- SLC3A2 (solute carrier family 3 member 2)
- SLC7A11 (solute carrier family 7 member 11)
- SPRR1A (small proline rich protein 1A)
- SPRR1B (small proline rich protein 1B)
- SPRR2B (small proline rich protein 2B)
- SPRR3 (small proline rich protein 3)
- SQSTM1 (sequestosome 1)
- SRC (SRC proto-oncogene, non-receptor tyrosine kinase)
- TP63 (tumor protein p63)
- TRIB1 (tribbles pseudokinase 1)
- TXNIP (thioredoxin interacting protein)
- TYMP (thymidine phosphorylase)
- ZEB2 (zinc finger E-box binding homeobox 2)
- ZFP36 (ZFP36 zinc finger CCCH-type)

Decreased expression (48):
- ADH1B (alcohol dehydrogenase 1B (class I), beta polypeptide)
- ARHGAP29 (Rho GTPase activating protein 29)
- ARHGDIB (Rho GDP dissociation inhibitor beta)
- B4GALT6 (beta-1,4-galactosyltransferase 6)
- CAMK2N1 (calcium/calmodulin dependent protein kinase II inhibitor 1)
- CCNF (cyclin F)
- CDH6 (cadherin 6)
- CEBPA (CCAAT enhancer binding protein alpha)
- CLIC5 (CLIC family member 5)
- COL1A2 (collagen type I alpha 2 chain)
- COX6B1 (cytochrome c oxidase subunit 6B1)
- CP (ceruloplasmin)
- CPS1 (carbamoyl-phosphate synthase 1)
- FGB (fibrinogen beta chain)
- FGG (fibrinogen gamma chain)
- FRZB (frizzled related protein)
- GINS1 (GINS complex subunit 1)
- IGFBP2 (insulin like growth factor binding protein 2)
- INPP5A (inositol polyphosphate-5-phosphatase A)
- KPNA2 (karyopherin subunit alpha 2)
- LRIG1 (leucine rich repeats and immunoglobulin like domains 1)
- MCAM (melanoma cell adhesion molecule)
- MEIS1 (Meis homeobox 1)
- MGLL (monoglyceride lipase)
- MMD (monocyte to macrophage differentiation associated)
- MUC16 (mucin 16, cell surface associated)
- MXRA5 (matrix remodeling associated 5)
- MYH10 (myosin heavy chain 10)
- NDUFA3 (NADH:ubiquinone oxidoreductase subunit A3)
- NISCH (nischarin)
- NPR1 (natriuretic peptide receptor 1)
- PLAAT4 (phospholipase A and acyltransferase 4)
- PLAGL1 (PLAG1 like zinc finger 1)
- PNMA2 (PNMA family member 2)
- PNMA8A (PNMA family member 8A)
- POLR2I (RNA polymerase II subunit I)
- PRUNE2 (prune homolog 2 with BCH domain)
- PXMP2 (peroxisomal membrane protein 2)
- REEP1 (receptor accessory protein 1)
- RNF167 (ring finger protein 167)
- SKP2 (S-phase kinase associated protein 2)
- SORL1 (sortilin related receptor 1)
- SPON1 (spondin 1)
- SRSF7 (serine and arginine rich splicing factor 7)
- STX1A (syntaxin 1A)
- TCF4 (transcription factor 4)
- TNS1 (tensin 1)
- UPK1B (uroplakin 1B)
